CPC010 HCC515 6H-k784-3188-10.0
Homo sapiens, Enrichr library LINCS L1000 Chem Pert

Set type: genes differentially expressed after treatment with a drug or compound
Resource: https://clue.io/

Up-regulated or higher (84):
UBE3B, HUS1, EML3, DGCR11, DVL1, CD44, HIGD2A, RAB3GAP1, NBR1, BTF3P11, ITGA2B, CAPN10, AMZ2, ANXA2P1, C5, KIF18B, FOXC2, DICER1, PLCE1, TLCD3A, MT1G, ALDOB, LMX1B, ATP5PF, HFE,
CDC27, DUSP5, HIGD1B, AKAP8L, KNL1, HOMER2, HSPH1, NR0B2, ECEL1, MEIS3P1, FNBP1, ZNF586, NREP, FOXM1, PHGDH, MAP2K2, IGHM, AK2, ITGB6, KLHL21, ARL6IP1, ITGB1BP1, CDK10, ABCB6, UTP14A,
HNF4G, RITA1, HSP90B1, ZP2, CCL25, NCR3, ADRA2C, CALM3, BSPRY, MTMR7, NR0B1, NTRK2, CENPC, MPIG6B, PAX4, MIIP, ITGB5, CEP104, SUB1, DTL, UTP25, KCNJ12, PTK2B, SMYD3, TRIM13,
EDA, ABCD3, CEP76, GINS3, BTBD2, STIMATE, CPD, JPT2, VWA7

Down-regulated or lower (69):
ABCA6 ACO2 ACOT7 ADAMTS7 ADAR ADM AK2 AKR1C1 APPBP2 AQP1 ARHGAP33 ARHGAP35 ARID5B ASMT ASPH ATF4 AURKA BABAM2 BEND5 BNIP3L CA4 CACNB1 CALM1 CALU CASP10
CD33 CD55 CD8B CDC42BPA CLN3 CLN5 CLOCK COMT COPS8 COPZ1 COX7A2 CPNE6 CRYZ CTSE CXCR3 CYP2A7 CYP3A4 DAXX DDR1 DNAJB1 DSP EIF5A ELK4 EYA2 FERMT2
GNAS HBB HDAC6 HSPA1A IL16 JMJD6 KCNK15 LSR MIR9-1HG MTCL1 OR7C1 PIK3R4 RAI14 REX1BD RRN3 SMNDC1 STAT5B USP22 WASHC4
